# CPC013 MCF7 24H-BRD-K61175124-10.0

Organism: Homo sapiens
Source: Enrichr library LINCS L1000 Chem Pert
Set type: genes differentially expressed after treatment with a drug or compound
Resource: https://clue.io/

Up-regulated or higher (41):
ADCY2, ADH5, AMACR, APOE, ARID5B, ASRGL1, B9D2, BAG4, BHLHE40, C2CD5, CACNG4, CCL18, CEP76, COL4A3, CTRB2, CYP2W1, DNAH6, DNAH9, DYNC2LI1, EI24, FBXL12, FER, GAPDH, GRID2, GULP1,
HSD17B11, IGFBP1, ITPR1, MAIP1, MFNG, PROS1, PTK2B, RBM15B, RRP8, SLC27A3, SMC1A, SNCA, STK10, TRIM13, USP14, VPS26C

Down-regulated or lower (48):
ACTB ADAM5 ADCY1 ALDH9A1 ALDOA AMD1 AMH ANXA3 ARHGDIB ARL1 ARL3 ATP6V1D ATP8B4 BAD BBLN BCL6 C2CD2 CDC16 CDC42 CENPA CES3 CLEC1B CMPK1 DAXX DEGS1
DNAJC1 DUSP3 DUSP7 FLJ11292 FOLH1 GUCY1A2 HOXD10 HYOU1 IFNA2 ISL1 JMJD6 KIFBP KPNB1 LAGE3 MYL9 PDE4DIP PLEKHH3 PSME2 RRN3 SACK1E STAT5B TIMM17B ZC2HC1C
